Organism: Homo sapiens
Source: Enrichr library LINCS L1000 Chem Pert
Set type: genes differentially expressed after treatment with a drug or compound
Resource: https://clue.io/

Up-regulated or higher (72):
- EI24 (EI24 autophagy associated transmembrane protein)
- CLCNKB (chloride voltage-gated channel Kb)
- GREM1 (gremlin 1, DAN family BMP antagonist)
- BMAL1 (basic helix-loop-helix ARNT like 1)
- PDE6G (phosphodiesterase 6G)
- CGGBP1 (CGG triplet repeat binding protein 1)
- ATP6V0A1 (ATPase H+ transporting V0 subunit a1)
- PDS5A (PDS5 cohesin associated factor A)
- GNL3L (G protein nucleolar 3 like)
- ERAP1 (endoplasmic reticulum aminopeptidase 1)
- DUSP22 (dual specificity phosphatase 22)
- ABCA1 (ATP binding cassette subfamily A member 1)
- CA3 (carbonic anhydrase 3)
- CASP6 (caspase 6)
- ANKRD12 (ankyrin repeat domain 12)
- DLD (dihydrolipoamide dehydrogenase)
- SMC1A (structural maintenance of chromosomes 1A)
- MTMR7 (myotubularin related protein 7)
- ETV2 (ETS variant transcription factor 2)
- BTN2A1 (butyrophilin subfamily 2 member A1)
- ADRA2B (adrenoceptor alpha 2B)
- MRPL12 (mitochondrial ribosomal protein L12)
- NRP1 (neuropilin 1)
- PCLAF (PCNA clamp associated factor)
- CLN3 (CLN3 lysosomal/endosomal transmembrane protein, battenin)
- BCL7C (BAF chromatin remodeling complex subunit BCL7C)
- SLC25A4 (solute carrier family 25 member 4)
- CCND2 (cyclin D2)
- SPAG7 (sperm associated antigen 7)
- ACTL8 (actin like 8)
- NRXN2 (neurexin 2)
- DEFB1 (defensin beta 1)
- SNHG20 (small nucleolar RNA host gene 20)
- CD40 (CD40 molecule)
- AGFG2 (ArfGAP with FG repeats 2)
- ASCC3 (activating signal cointegrator 1 complex subunit 3)
- PPM1B (protein phosphatase, Mg2+/Mn2+ dependent 1B)
- DNAH6 (dynein axonemal heavy chain 6)
- IGHA1 (immunoglobulin heavy constant alpha 1)
- TCF20 (transcription factor 20)
- MAP2K2 (mitogen-activated protein kinase kinase 2)
- MT1G (metallothionein 1G)
- MEIS3P1 (Meis homeobox 3 pseudogene 1)
- RSU1 (Ras suppressor protein 1)
- ARHGAP35 (Rho GTPase activating protein 35)
- FTSJ1 (FtsJ RNA 2'-O-methyltransferase 1)
- TNFRSF11B (TNF receptor superfamily member 11b)
- EIF3A (eukaryotic translation initiation factor 3 subunit A)
- RTN3 (reticulon 3)
- CHODL (chondrolectin)
- CD81 (CD81 molecule)
- ITCH (itchy E3 ubiquitin protein ligase)
- ZNF10 (zinc finger protein 10)
- HDAC6 (histone deacetylase 6)
- ITGBL1 (integrin subunit beta like 1)
- ATXN10 (ataxin 10)
- ANAPC5 (anaphase promoting complex subunit 5)
- RTL8C (retrotransposon Gag like 8C)
- RRP1B (ribosomal RNA processing 1B)
- NBR1 (NBR1 autophagy cargo receptor)
- ADA (adenosine deaminase)
- NRP2 (neuropilin 2)
- ELOVL6 (ELOVL fatty acid elongase 6)
- ENPEP (glutamyl aminopeptidase)
- CASKIN2 (CASK interacting protein 2)
- FOXC2 (forkhead box C2)
- GUF1 (GTP binding elongation factor GUF1)
- CTRB2 (chymotrypsinogen B2)
- NUP50 (nucleoporin 50)
- NCR3 (natural cytotoxicity triggering receptor 3)
- EPHX2 (epoxide hydrolase 2)
- TBXA2R (thromboxane A2 receptor)

Down-regulated or lower (110):
CDK17, ATP8B4, ATP7A, COASY, GUCA2B, GTPBP4, APOC4, CIAO3, C2CD2, DEGS1, BAD, KDM6A, KHDRBS3, GUCY1A2, ENPP1, ZNF862, ZNF821, ACTN4, CD86, CDC42EP1, OR10J1, TARBP1, ITSN2, ANKRD36BP2, CNOT3,
CES3, CHD9, PIN1, TMEM230, ACTB, GRN, ASGR2, KLK10, DNAJC4, SNCA, ATP6V1D, TIMM17B, CENPA, CNOT4, ZNHIT3, DDX19A, HLA-DRA, AMZ2, DOK4, GFI1B, IKBKE, ASB1, CCL18, BDH2, KDM5A,
CRYBB1, ZSCAN2, ZNF79, APC2, IFNA2, STAT5B, DDOST, BLK, SH3BP5, ZNHIT6, GMIP, ABAT, KAT7, HROB, ARFGAP1, IKBKB, ADAM5, BCAT1, GABRG2, FOLH1, CPNE6, DAXX, ZNF91, NCKAP1, ZMYM2,
GTSE1, GOLGB1, DUSP3, COA1, ASAP3, POLG2, PRY, BCL6, CDC14B, RBM15B, AMH, JMJD6, ADRB2, CNIH1, UBE3B, MYL9, LAGE3, WASHC3, FGFR2, CHIC2, ATG4B, ZNHIT2, AMD1, SINHCAF, DFFB,
H2AZ2, ESRRA, TXNDC9, TPD52L2, H2AC6, GRK3, CCHCR1, KIFBP, HBB, ZSCAN18

Gene set: CPC019 PC3 24H-wortmannin-10.0
